Organism: Homo sapiens
Source: Enrichr library LINCS L1000 Chem Pert
Set type: genes differentially expressed after treatment with a drug or compound
Resource: https://clue.io/

Up-regulated or higher (4):
EPB41L2 CYP1A1 CLN8 ALDH6A1

Down-regulated or lower (17):
ATP1B1 CUL9 INTS9 MAPKBP1 NPEPL1 NRXN2 PKLR PLSCR2 PPIA REEP4 RPA1 RPL18 RREB1 SERPINB13 SLC29A1 SPINK2 TCF12

Gene set: CPC001 VCAP 24H-vegf receptor 2 kinase inhibitor iv-10.0
